# CPC018 A549 6H-menadione-10.0

Organism: Homo sapiens
Source: Enrichr library LINCS L1000 Chem Pert
Set type: genes differentially expressed after treatment with a drug or compound
Resource: https://clue.io/

Up-regulated or higher (53):
- ALDOB (aldolase, fructose-bisphosphate B)
- AP1S1 (adaptor related protein complex 1 subunit sigma 1)
- APMAP (adipocyte plasma membrane associated protein)
- APOBEC3A (apolipoprotein B mRNA editing enzyme catalytic subunit 3A)
- ARID4B (AT-rich interaction domain 4B)
- ART3 (ADP-ribosyltransferase 3 (inactive))
- ASAH1 (N-acylsphingosine amidohydrolase 1)
- ASRGL1 (asparaginase and isoaspartyl peptidase 1)
- BEX4 (brain expressed X-linked 4)
- BRAP (BRCA1 associated protein)
- BTF3P11 (basic transcription factor 3 pseudogene 11)
- C11orf71 (chromosome 11 open reading frame 71)
- C2CD5 (C2 calcium dependent domain containing 5)
- CD33 (CD33 molecule)
- CD68 (CD68 molecule)
- CHERP (calcium homeostasis endoplasmic reticulum protein)
- COPS7A (COP9 signalosome subunit 7A)
- CPNE6 (copine 6)
- CYP1A2 (cytochrome P450 family 1 subfamily A member 2)
- CYP2W1 (cytochrome P450 family 2 subfamily W member 1)
- DDIT4 (DNA damage inducible transcript 4)
- DDX18 (DEAD-box helicase 18)
- DNAH3 (dynein axonemal heavy chain 3)
- DNAJC15 (DnaJ heat shock protein family (Hsp40) member C15)
- ERBB3 (erb-b2 receptor tyrosine kinase 3)
- ERG (ETS transcription factor ERG)
- ERG28 (ergosterol biosynthesis 28 homolog)
- FAM234B (family with sequence similarity 234 member B)
- HEMK1 (HemK methyltransferase 1, mitochondrial release factors N(5)-glutamine)
- IL13RA1 (interleukin 13 receptor subunit alpha 1)
- INTS9 (integrator complex subunit 9)
- KCNJ12 (potassium inwardly rectifying channel subfamily J member 12)
- KIAA0485
- LIPA (lipase A, lysosomal acid type)
- LOX (lysyl oxidase)
- MAP2K2 (mitogen-activated protein kinase kinase 2)
- MEIS3P1 (Meis homeobox 3 pseudogene 1)
- MISP (mitotic spindle positioning)
- MTMR7 (myotubularin related protein 7)
- NBR1 (NBR1 autophagy cargo receptor)
- NCR3 (natural cytotoxicity triggering receptor 3)
- NPC1 (NPC intracellular cholesterol transporter 1)
- P2RY14 (purinergic receptor P2Y14)
- PRCP (prolylcarboxypeptidase)
- PTK2B (protein tyrosine kinase 2 beta)
- ST8SIA2 (ST8 alpha-N-acetyl-neuraminide alpha-2,8-sialyltransferase 2)
- TBC1D31 (TBC1 domain family member 31)
- TERF2IP (TERF2 interacting protein)
- TRIM13 (tripartite motif containing 13)
- UBQLN2 (ubiquilin 2)
- WASHC3 (WASH complex subunit 3)
- ZNF821 (zinc finger protein 821)
- ZNF83 (zinc finger protein 83)

Down-regulated or lower (42):
- APBB2 (amyloid beta precursor protein binding family B member 2)
- APOE (apolipoprotein E)
- ARHGAP19 (Rho GTPase activating protein 19)
- ARID4B (AT-rich interaction domain 4B)
- ASAP3 (ArfGAP with SH3 domain, ankyrin repeat and PH domain 3)
- ASPH (aspartate beta-hydroxylase)
- ATP5MG (ATP synthase membrane subunit g)
- BRD3OS (BRD3 opposite strand)
- BTBD3 (BTB domain containing 3)
- CACNB1 (calcium voltage-gated channel auxiliary subunit beta 1)
- CARTPT (CART prepropeptide)
- CCDC81 (coiled-coil domain containing 81)
- CCDC91 (coiled-coil domain containing 91)
- CCHCR1 (coiled-coil alpha-helical rod protein 1)
- CD8A (CD8 subunit alpha)
- CDH2 (cadherin 2)
- CLEC7A (C-type lectin domain containing 7A)
- CLOCK (clock circadian regulator)
- CUL4B (cullin 4B)
- DAB1 (DAB adaptor protein 1)
- DBP (D-box binding PAR bZIP transcription factor)
- DNPH1 (2'-deoxynucleoside 5'-phosphate N-hydrolase 1)
- DOCK9 (dedicator of cytokinesis 9)
- DPY19L2P2 (DPY19L2 pseudogene 2)
- DUSP7 (dual specificity phosphatase 7)
- EIF1B (eukaryotic translation initiation factor 1B)
- GOLT1B (golgi transport 1B)
- KCND3 (potassium voltage-gated channel subfamily D member 3)
- KDM3A (lysine demethylase 3A)
- KEAP1 (kelch like ECH associated protein 1)
- KNOP1 (lysine rich nucleolar protein 1)
- KSR1 (kinase suppressor of ras 1)
- MARS1 (methionyl-tRNA synthetase 1)
- NENF (neudesin neurotrophic factor)
- NMT1 (N-myristoyltransferase 1)
- OR10J1 (olfactory receptor family 10 subfamily J member 1)
- SLC38A6 (solute carrier family 38 member 6)
- SPDL1 (spindle apparatus coiled-coil protein 1)
- TCF7 (transcription factor 7)
- TMEM161A (transmembrane protein 161A)
- TSC22D2 (TSC22 domain family member 2)
- VIPAS39 (VPS33B interacting protein, apical-basolateral polarity regulator, spe-39 homolog)
